Benztropine (mesylate)_LS 180
Homo sapiens, Harmonizome dataset Tahoe Therapeutics Tahoe 100M Perturbation Atlas

Benztropine (mesylate) perturbation in LS 180 cell line (Tahoe Therapeutics)

Set type: drug perturbation
Association: gene-drug perturbation associations by differential expression of gene following drug perturbation
Measurement: gene expression by RNA-seq

Increased expression (100):
- MUC6 (mucin 6, oligomeric mucus/gel-forming (gene/pseudogene))
- CEMIP (cell migration inducing hyaluronidase 1)
- TNS4 (tensin 4)
- GPRC5A (G protein-coupled receptor class C group 5 member A)
- MUC5AC (mucin 5AC, oligomeric mucus/gel-forming)
- FAT1 (FAT atypical cadherin 1)
- VEGFA (vascular endothelial growth factor A)
- NALF1 (NALCN channel auxiliary factor 1)
- KRT8 (keratin 8)
- AHNAK (AHNAK nucleoprotein)
- ITGA6 (integrin subunit alpha 6)
- EEF2 (eukaryotic translation elongation factor 2)
- TPM3 (tropomyosin 3)
- HSP90AA1 (heat shock protein 90 alpha family class A member 1)
- GMDS (GDP-mannose 4,6-dehydratase)
- PABPC1 (poly(A) binding protein cytoplasmic 1)
- SLC2A1 (solute carrier family 2 member 1)
- ACTN4 (actinin alpha 4)
- PDIA4 (protein disulfide isomerase family A member 4)
- TRIM2 (tripartite motif containing 2)
- RAD51B (RAD51 paralog B)
- EIF4G2 (eukaryotic translation initiation factor 4 gamma 2)
- SPTBN1 (spectrin beta, non-erythrocytic 1)
- PPARG (peroxisome proliferator activated receptor gamma)
- ABHD2 (abhydrolase domain containing 2, acylglycerol lipase)
- ENO1 (enolase 1)
- FHIT (fragile histidine triad diadenosine triphosphatase)
- SRRM2 (serine/arginine repetitive matrix 2)
- MYH9 (myosin heavy chain 9)
- SLC12A2 (solute carrier family 12 member 2)
- DSPP (dentin sialophosphoprotein)
- CCSER1 (coiled-coil serine rich protein 1)
- ANXA2 (annexin A2)
- FOSL1 (FOS like 1, AP-1 transcription factor subunit)
- AREG (amphiregulin)
- FLNB (filamin B)
- CEACAM5 (CEA cell adhesion molecule 5)
- IMMP2L (inner mitochondrial membrane peptidase subunit 2)
- TNFRSF10B (TNF receptor superfamily member 10b)
- KRT18 (keratin 18)
- AGAP1 (ArfGAP with GTPase domain, ankyrin repeat and PH domain 1)
- ITGB1 (integrin subunit beta 1)
- LPP (LIM domain containing preferred translocation partner in lipoma)
- ANXA11 (annexin A11)
- TMSB4X (thymosin beta 4 X-linked)
- GRIN2B (glutamate ionotropic receptor NMDA type subunit 2B)
- EZR (ezrin)
- VCL (vinculin)
- KLF3 (KLF transcription factor 3)
- EPHA2 (EPH receptor A2)
- P4HA1 (prolyl 4-hydroxylase subunit alpha 1)
- CALB1 (calbindin 1)
- POTEF (POTE ankyrin domain family member F)
- LRBA (LPS responsive beige-like anchor protein)
- ZNF292 (zinc finger protein 292)
- FAM13A (family with sequence similarity 13 member A)
- PRELID2 (PRELI domain containing 2)
- SERPINB1 (serpin family B member 1)
- SAMD12 (sterile alpha motif domain containing 12)
- CALR (calreticulin)
- APBB2 (amyloid beta precursor protein binding family B member 2)
- SIPA1L1 (signal induced proliferation associated 1 like 1)
- HNRNPA2B1 (heterogeneous nuclear ribonucleoprotein A2/B1)
- TPM4 (tropomyosin 4)
- MUC5B (mucin 5B, oligomeric mucus/gel-forming)
- ARHGAP26 (Rho GTPase activating protein 26)
- PTPRG (protein tyrosine phosphatase receptor type G)
- SFPQ (splicing factor proline and glutamine rich)
- PDIA3 (protein disulfide isomerase family A member 3)
- ATXN1 (ataxin 1)
- DIAPH2 (diaphanous related formin 2)
- CD46 (CD46 molecule)
- GBE1 (1,4-alpha-glucan branching enzyme 1)
- TMEM45B (transmembrane protein 45B)
- CAMKMT (calmodulin-lysine N-methyltransferase)
- SLC7A11 (solute carrier family 7 member 11)
- FTH1 (ferritin heavy chain 1)
- PDE4D (phosphodiesterase 4D)
- EREG (epiregulin)
- NPSR1 (neuropeptide S receptor 1)
- NAALADL2 (N-acetylated alpha-linked acidic dipeptidase like 2)
- EEF1A1 (eukaryotic translation elongation factor 1 alpha 1)
- PIGR (polymeric immunoglobulin receptor)
- RALGAPA2 (Ral GTPase activating protein catalytic subunit alpha 2)
- EIF4G3 (eukaryotic translation initiation factor 4 gamma 3)
- ALCAM (activated leukocyte cell adhesion molecule)
- P4HB (prolyl 4-hydroxylase subunit beta)
- ROCK2 (Rho associated coiled-coil containing protein kinase 2)
- SHB (SH2 domain containing adaptor protein B)
- NRXN3 (neurexin 3)
- GPA33 (glycoprotein A33)
- ARID1B (AT-rich interaction domain 1B)
- RPL3 (ribosomal protein L3)
- APLP2 (amyloid beta precursor like protein 2)
- FERMT1 (FERM domain containing kindlin 1)
- TPM1 (tropomyosin 1)
- SPRED1 (sprouty related EVH1 domain containing 1)
- CTNNA1 (catenin alpha 1)
- DNAJC5 (DnaJ heat shock protein family (Hsp40) member C5)
- DENND1A (DENN domain containing 1A)

Decreased expression (100):
HSPA5, GAPDH, TMSB10, PTMA, RPLP1, TPT1, RPS6, RPL34, FTL, LMO7, RPL12, GDF15, RPL35A, EIF1, RPS19, RPS24, RPLP0, RPL11, RPL32, LOC112694756, CD55, S100A10, RPS8, RPS16, RPL23,
RPL31, SLC38A2, RPL19, ARF1, RPL27A, SEC31A, HDLBP, RPS25, S100P, RPS23, EXT1, COPB2, RRBP1, WDR45B, LDHA, GOLGA4, SLC5A3, RPL26, MED13, HSP90B1, RPS20, RPL7, RPL35, RPLP2, AGR2,
NRN1, IARS1, RPS27, ESYT2, RPL9, ANXA1, RPL36, MORF4L2, BTG1, RPS21, RPL8, LOC102724023, KDM3A, COPB1, RPS5, STK17A, RPL37, GCC2, RNF145, MON2, BTN3A3, HMGA1, RPL13A, RTN3, TAF1D,
RPS4X, RPL38, POF1B, RPL30, MDM2, ISG15, DERA, RPL27, RPL14, MYL12B, GADD45A, SEC22A, RPL10A, MMAB, ATP2B1, CHD1, LMAN1, MAP3K2, UBE2I, KLF5, RBM39, GSTP1, SLC25A36, TXNIP, RPL4
